Organism: Homo sapiens
Source: Enrichr library Proteomics Drug Atlas 2023
Set type: proteins whose abundance changes after treatment with a compound
Resource: https://www.nature.com/articles/s41587-022-01539-0

Up-regulated or higher (146):
ALS2CL ANO8 AOC1 APOB APOE ARHGEF37 ATN1 ATP13A2 ATP8B2 AXL B4GALT2 BCL7C BRD9 CANX CARD8 CARHSP1 CASP10 CBX1 CCDC158 CCN2 CCND3 CEP68 CES2 CKM COL14A1
COL1A2 COLGALT1 CPN1 CRLF1 CTDSPL CTNNB1 DMTN DNAH1 DNAH9 DNM1 DSCAML1 DTD1 ENO1 ENTPD2 EPDR1 EPS15L1 F2 F5 F8 FAM199X FAT2 FHIT FHL1 FN1 GALNT14
GAS6 GLB1L2 GPD1 GUK1 H1-4 HACD3 HAL HBA1 HDGF HGFAC HIPK2 HIRIP3 HMGA2 HNRNPU IER3IP1 IGFBP3 IGFBP5 INVS IRAK1 ITGB1 KDELR1 KDELR2 KIAA0930 KLHL23 LAMA5
LAMP1 LPCAT1 LRP1 MAGEA2 MARCKSL1 METRN MFSD6 MYBL2 MYL9 MYO15B NAP1L1 NAT14 NMRK1 NUCKS1 NUCLEOLIN PAH PCBD1 PCBD2 PCSK5 PHPT1 PLEK PNISR PPIE PPP1R14B PRG4
PROS1 PSMC1 PTDSS1 PTPRD PTPRF PTPRS PXN QSOX1 QTRT1 RAB40C RFLNB RNASE4 RPP25 SGCE SH3TC2 SLC44A2 SLC6A8 SPAG17 SSNA1 ST13 SUN2 TAGLN TBC1D14 TCIRG1 TCOF1
TDRD6 TECPR1 THBS1 THUMPD1 TIMP3 TM7SF3 TMEM184C TMEM94 TMPO TMUB1 TP53 TPST2 TRANK1 TRHDE TSPAN3 TSSC4 TTN UBE2E2 USP48 VTN XRCC5

Down-regulated or lower (147):
TRPC4AP, PTTG1, FBXO5, SREBF1, PHLDA2, ARL6IP1, AREG, TRIM44, ZNF428, POLDIP3, SOX4, HMGCR, USP33, STC2, ELF3, PRAME, CDC25B, DZIP3, PRELID3B, KMT5A, ZNF791, MTMR4, KLHL13, FAT1, BACH1,
FRRS1, HMGCS1, DUSP4, DBF4, MT2A, SESN2, SLC25A28, ZNF518A, ZNF627, ANKRD10, YY1AP1, MCL1, SHQ1, FAM110A, TSPYL1, DDX56, GEM, DUSP6, CDC6, B4GALT5, ARL4A, FYTTD1, RBIS, PCLAF, IER5L,
SAPCD2, PEAK1, FEM1C, AMOTL2, MIEF2, KIF18B, REST, NSA2, CDC20, RNF138, CDCA4, PLEKHH1, CNOT8, NAGS, ODC1, KBTBD7, HOXB7, HNRNPA1, PPP1R15B, BBS10, FOXO3, PRRG1, FBXO33, TIMM23B, SCLT1,
TIMP1, TMUB2, GATA2, DEPDC1B, RNF6, CHTOP, RIN1, STK17A, UCK2, PEX7, TMEM242, ZRANB1, PDE4B, SCD, PSRC1, ZNF593, ASF1B, ITGA1, MTCL2, SLC25A29, SYTL3, BTG3, CDC34, NEU1, ATXN7L3B,
CDCA7, AKIRIN2, RNF26, ZFP36L2, SOCS6, UBL5, AZIN1, TRIM8, TNS4, ZNF267, TPRN, ANKEF1, GMNN, POLR2D, SPOP, CHRNA5, GGNBP2, STYK1, KIAA1586, GPATCH2, BUB1, ELK4, ZFAND6, MLPH, GPBP1,
RBM18, CDKN1A, FGF19, RTL8C, SGCB, TGIF1, RNF111, RBM23, VWA1, JPT1, IP6K2, ZFP36L1, ANKRD39, RFWD3, APPBP2, NR1D1, CDR2, UBR5, ZFAND5, TIMM17A, TPGS1, GPANK1

Gene set: OTSSP167
